Organism: Homo sapiens
Source: Enrichr library LINCS L1000 Chem Pert
Set type: genes differentially expressed after treatment with a drug or compound
Resource: https://clue.io/

Up-regulated or higher (19):
ABCA1, ALDOB, APOC4, ARMCX6, ASGR2, C6orf62, CD86, DEXI, EHD1, EID1, FMO2, GOLGB1, H2AC11, HSPH1, IGHM, KCNJ12, MELK, PTK2B, SMC1A

Down-regulated or lower (12):
MVB12B, HNRNPH2, HTR3A, BMP15, COPS8, NTRK2, CAPRIN1, COPS7B, ATXN2L, PPP1R14B, ASAP2, HDAC6

Gene set: CPC020 PC3 24H-BRD-A50774520-10.0
